Set: difenidol-2374
Species: Homo sapiens
Database: Harmonizome dataset CMAP Signatures of Differentially Expressed Genes for Small Molecules
Set type: small molecule perturbation
Association: gene-small molecule associations by differential expression of gene following small molecule perturbation
Measurement: gene expression by microarray

Increased expression (98):
ACAN, AGTR2, ANK3, ANKRD1, APP, ARID3B, ASGR2, ATF6B, B9D1, BCAT2, C1QTNF1, C1RL, CAT, CCSER2, CD58, CD59, CDK3, CHI3L1, COL10A1, CRIP1, CRTC1, CSE1L, DMWD, DNAAF1, DRAM1,
DTNA, ENO3, F12, FGB, FOXO1, FZR1, GALNT10, GPR162, H6PD, HCFC1R1, HCN2, HOXA1, HSPA1L, IBA57, IL33R, KCNJ5, KIF13B, KMT2A, LCT, LRCH4, LRRC61, MAP4K1, MBOAT2, MCOLN1, MICOS10P1,
MRTFB, NDNF, NOL3, NPM3, NSD1, NTM, PAK1, PARD6A, PARP3, PBX2, PDCL, PDE1C, PDE4DIP, PDE6B, PEX26, PLEK2, PPP1R12B, PRKACG, PRKCQ, PRX, QPCTL, RAC3, RBKS, RBM26, RBPJL,
RECQL5, RHBDD3, RMND5A, RPH3A, RSPH14, SFI1, SH3BGR, SLC10A1, SLC28A1, SPRR1B, SPSB1, SULT1E1, TBC1D17, TLE1, TMEM144, TSC22D4, UGCG, WIPI1, WIPI2, ZCCHC24, ZMIZ2, ZNF177, ZSCAN18

Decreased expression (100):
SLC22A14, SH2D4A, NIPAL2, SLC35H1, SNAPC2, LRRK1, MBTD1, ERN2, POM121, NEAT1, PRSS12, P2RX5, TOR4A, GSTZ1, EMILIN2, CD82, PDZD7, TMEM156, TM7SF2, MTA2, NPFFR1, MAST3, FAM114A1, APPL2, ST8SIA5,
ASPN, CEP295, GNA13, NAG18, SLC44A1, PDPR, GEMIN8, DDN, TESK2, MGAT4A, CDH10, WASF3, ZNF696, SNX16, CCT6B, AMT, AHDC1, ZNF675, DAAM1, GPR22, STUM, GRIP2, IL1RAPL2, PTCD2, TMEM209,
ENG, DKK2, XPNPEP3, PLS1, VSIG4, LONRF3, SAMD9, ZKSCAN5, DGCR11, PPP1R3C, ANXA2P2, MAP6D1, DNAL4, DOC2A, ZNF134, PRAF2, FAM163A, RNF126P1, PIR, LAIR2, RNF122, MTHFSD, H2AC6, ERCC4, NFE2L3,
MYL5, POR, TRPV1, ACADSB, FN3KRP, EEIG1, ATP8B2, CTSK, ZSCAN16, PANX1, CARHSP1, ST3GAL1, BAMBI, TMEM53, CPTP, LRP6, TUT1, HOPX, CAPN5, PRKG2, MFSD11, PADI1, SPIN1, WFDC2, ERF
